# LJP005 HA1E 24H-AZD-6482-10

Organism: Homo sapiens
Source: Enrichr library LINCS L1000 Chem Pert
Set type: genes differentially expressed after treatment with a drug or compound
Resource: https://clue.io/

Up-regulated or higher (60):
- YBX3 (Y-box binding protein 3)
- LIMCH1 (LIM and calponin homology domains 1)
- REEP1 (receptor accessory protein 1)
- PROM1 (prominin 1)
- TXNIP (thioredoxin interacting protein)
- CHGB (chromogranin B)
- LPCAT1 (lysophosphatidylcholine acyltransferase 1)
- CTBP2 (C-terminal binding protein 2)
- CXADR (CXADR cell adhesion molecule)
- HSD17B6 (hydroxysteroid 17-beta dehydrogenase 6)
- MN1 (MN1 proto-oncogene, transcriptional regulator)
- ACTG2 (actin gamma 2, smooth muscle)
- CYP4B1 (cytochrome P450 family 4 subfamily B member 1)
- MYH11 (myosin heavy chain 11)
- LSR (lipolysis stimulated lipoprotein receptor)
- GREM1 (gremlin 1, DAN family BMP antagonist)
- WDTC1 (WD and tetratricopeptide repeats 1)
- ECM1 (extracellular matrix protein 1)
- CITED2 (Cbp/p300 interacting transactivator with ED-rich tail 2)
- GSN (gelsolin)
- NR4A2 (nuclear receptor subfamily 4 group A member 2)
- DPYSL2 (dihydropyrimidinase like 2)
- LMO3 (LIM domain only 3)
- GNB5 (G protein subunit beta 5)
- ARMCX1 (armadillo repeat containing X-linked 1)
- EDN1 (endothelin 1)
- CDKN1B (cyclin dependent kinase inhibitor 1B)
- PTPRO (protein tyrosine phosphatase receptor type O)
- DUSP4 (dual specificity phosphatase 4)
- INSM1 (INSM transcriptional repressor 1)
- TGIF1 (TGFB induced factor homeobox 1)
- KRT18 (keratin 18)
- SNAP25 (synaptosome associated protein 25)
- CDH11 (cadherin 11)
- MMP2 (matrix metallopeptidase 2)
- STXBP1 (syntaxin binding protein 1)
- TMSB15A (thymosin beta 15A)
- ADGRG6 (adhesion G protein-coupled receptor G6)
- CAST (calpastatin)
- PXDN (peroxidasin)
- HSD17B11 (hydroxysteroid 17-beta dehydrogenase 11)
- IRS2 (insulin receptor substrate 2)
- NXN (nucleoredoxin)
- ADGRF5 (adhesion G protein-coupled receptor F5)
- RGS5 (regulator of G protein signaling 5)
- GNAS (GNAS complex locus)
- PALLD (palladin, cytoskeletal associated protein)
- CA11 (carbonic anhydrase 11 (inactive))
- PCSK1 (proprotein convertase subtilisin/kexin type 1)
- PAWR (pro-apoptotic WT1 regulator)
- LAT2 (linker for activation of T cells family member 2)
- ATP9A (ATPase phospholipid transporting 9A)
- ARL4C (ARF like GTPase 4C)
- TCF4 (transcription factor 4)
- ITGB5 (integrin subunit beta 5)
- MEF2C (myocyte enhancer factor 2C)
- CALHM2 (calcium homeostasis modulator family member 2)
- CPS1 (carbamoyl-phosphate synthase 1)
- HMGB3 (high mobility group box 3)
- FOXO4 (forkhead box O4)

Down-regulated or lower (80):
MAL, ALB, ANPEP, CERS6, FAM162A, PGM1, TFRC, KRT14, FCER1A, EIF5, LRRN3, GRWD1, ERAP2, CXCL1, P4HA2, BCL2A1, FAH, IGFBP3, IARS2, WNT5A, HMGCS2, TNFAIP3, DDIT4, PMP2, PALS2,
KRT15, AK4, S100B, S100A9, PLOD2, MAGEA3, SPRR1B, COL9A3, GALNT2, FKBP14, MAPKAPK5, HILPDA, ENO1, ALDH1A1, SLC2A1, BIRC3, DHRS2, MAGEA6, FGFR3, SOD2, GCH1, PTPRZ1, TMEM45A, PI3, CDK6,
PDZK1, SLC39A14, IL1R2, S100A2, DNAJB1, PRAME, CA12, GPC3, LTF, EGF, PPIF, SEMA3C, LEF1, PLP1, ICAM1, PCOLCE2, APOA2, NFIL3, FABP1, ORM1, CXCL8, PGK1, APOB, ACSL1, BNIP3,
MAGEA12, CCL2, LOX, ALOX5AP, CCL20
